Influence Of Hdac4 Reduction On Expression In 9 Wk R6/2 HD Mice GSE38218
Homo sapiens, Enrichr library HDSigDB Human 2021

Study: GSE38218
Set type: gene signatures collected for Huntington's disease research
Resource: https://www.hdinhd.org/

Genes (721):
TMEM167A, KIAA0586, DSCAM, PARVA, TANC2, UBE2G2, GPRIN3, CACNG3, ITSN2, EIF5AL1, STK32C, UQCRC1, ARL2, SNRPD3, LRP6, MIF, SCOC, EIF5A, USP45, WIPF2, PPP1R16A, ZNF490, NXPH2, MBP, MVK,
ST3GAL2, CENPB, TRIM28, ANP32CP, PTEN, TIMM17B, CTSF, SECISBP2L, WASL, MGA, MTA3, PLK5, HADH, ZKSCAN8, RBL2, WDR12, ATP6V1G2, SEPHS1, CLSTN1, AP2M1, GPATCH8, OAZ1, CDK12, MAF, USP1,
ST3GAL1, DAP, EIF6, DUSP18, SLC25A19, ZNF728, PRDM11, STON1, IRGM, WDR5B, HDHD5, ZDHHC8, ASPHD1, EDEM2, RELL2, ZNF91, KCNH3, MFAP3L, RPS15A, PMPCB, TMEM14B, ARHGAP29, TSLIG3C, TMEM14EP, GGCX,
ARID4B, YPEL5, TMEM132D, RPUSD2, LRP1B, COX7A2L, INPP5F, CUL3, OAZ2, MGST3, RO60, GOLM2, RUFY3, ZMYM2, ZNF718, SSX2IP, NARF, NEDD4L, CELF2, CYP39A1, SLC25A38, FGFR1OP2, ZNF23, GLA, CYP2D6,
DNTTIP2, ABCF1, URM1, LRRTM2, TRIM37, AAMP, CDC26, TBL1XR1, TTLL6, KITLG, STARD8, SEMA3A, CYP2D7, LTN1, TBL1Y, ING4, BRD1, ST3GAL3, OSBPL9, PEX16, TLE1, THYN1, SLC29A1, PHPT1, PRP4K,
YBEY, UBL4A, STK25, CTU2, MBNL1, MFSD6, TYSND1, AGO3, TMOD3, ATXN1L, CALD1, PDK1, PROX1, CAVIN2, ANP32D, SPSB3, VMA21, SERINC3, DNM1, CCDC71, SPECC1L, DUSP16, SNRNP48, BCR, VASH1,
MRPS16, PLAA, EXOSC4, TMED1, USF2, SMC4, BET1L, TMEM86B, MED22, SMIM7, TMEM192, CEP350, TOMM6, RPH3A, ZNF710, ASPHD2, HELZ, CHD2, SHISA5, FEZ2, MIGA2, TMEM74B, GJA1, NHSL1, TRAPPC6A,
NAPA, AP5S1, PUM1, DOHH, COX6A2, GOT2, DIRAS1, BOK, CPXM2, SH3KBP1, GLCCI1, EIF2B2, WDR53, GAS7, PHF6, SHC2, HNRNPA3, PCM1, MBTD1, SOCS5, VSX2, BCLAF1, VPS41, OPA3, INTS9,
CTXN1, ZKSCAN4, PRM1, BAZ1B, ITGA4, CREB1, NECAB1, ADGRL3, PSMD13, PKNOX1, FKBP1A, STX1B, C1QBP, CDK5, CABIN1, TIMM44, CMTM5, TXN2, PML, USP7, SCAMP5, SCN2A, APLP1, PQBP1, LZTFL1,
TMEM223, RASAL2, DZIP3, ZNF107, ADAT3, PNISR, RPUSD1, SYDE2, AUTS2, CAPNS1, GDAP1, STX18, NEU2, PEAK1, NISCH, AP1G1, OSBPL6, FGFR3, TREX1, FUS, SMARCA2, NR2C2, CCR9, PRPF39, ANKS1B,
MZT2B, CORO1B, FBXO33, AP2A1, PLEKHA2, FAM187B, PTK7, GLS, ZNF726, BIRC6, TMEM132C, ZNF729, HPCA, RBM24, EMD, LUC7L, FKBP1C, IKZF2, ZDHHC21, KIF1B, ZBTB20, WARS1, ZNF638, ARHGEF4, RAMP1,
TSPAN7, YLPM1, FZD3, ANKZF1, PLEKHA5, USP40, CDKL3, AP3M2, ZNF708, NR1D2, NUP54, SARNP, SLC9A7, PNKD, ARHGAP27, CWC22, ARF5, RITA1, SLC20A2, SCCPDH, HINT2, TRA2A, PRRX1, CD2AP, DNAJC8,
ZNF595, SOX11, TUFT1, MAGI2, BDP1, BTBD8, CCDC177, NUP58, PDE10A, USP34, ZNF732, UBE3A, TMEM238, RRP1, FGFR4, CRYL1, FETUB, CDKN1B, XIAP, TGFBI, PLXNC1, AGTPBP1, PRKCI, CCND2, DNAJC16,
ZNF716, TAOK1, SLC7A11, S100A16, CNTFR, SLC4A3, TCAF1, PIK3CD, DNAJC14, MLLT10, ZNF182, BCKDHA, CREBBP, CACNB1, LARP6, LIAS, AGPAT1, PBRM1, DNPH1, UTP15, GNL1, SEL1L, SMG6, C1QTNF4, HIP1R,
PTPRD, DST, CCNH, NRIP1, CHPF2, CBX5, VPS72, RGS7BP, FBXO3, PRKAR1B, NCEH1, DMD, LSM10, SMC6, CTTN, ADGRF5, OTUB1, EIF3A, IGF1R, YWHAG, ARHGEF17, KLHDC3, CRTAC1, AMPD2, KLHDC9,
NT5DC3, SEC16B, KAT2B, KCNQ1OT1, SUDS3, SRPX2, ERGIC1, PEX6, ENPP5, TXNRD3, CNPY3, NSMCE1, FAM199X, EIF5B, ODF2, CHCHD10, C3AR1, STXBP1, GNA15, NBEAL1, PTPRT, ABHD15, KIF1A, NKAIN1, SRM,
RHOV, ABCD2, ABCF2, NAA35, SFPQ, NRARP, CASP7, SLC3A2, CDKL2, ZNF117, HCCS, DHRS7B, VAMP2, NAA11, ZNF880, DCTN1, MTF2, ZBTB45, DAD1, GPC6, BIRC8, HSPA9, CCKBR, HDAC4, BRAF,
ANP32A, MMUT, SLC27A3, BICC1, SOWAHA, SPRED1, PYCR2, BAALC, TTL, SIRT5, ASH1L, GNAQ, ABHD16A, FAM91A1, PTMS, ACTL6B, NR1D1, MALAT1, PVR, SQSTM1, TNFRSF19, PFKP, PKMYT1, PGLS, H1-0,
PDHA2, KTN1, RIPOR2, CERS4, MCOLN1, KIAA1614, YTHDF1, PTDSS1, COL13A1, EIF2S2, NUP62, CYB5B, ATP6V0A1, RORA, ZNF770, PPM1L, NAV3, PPIF, DIMT1, RPGR, TSPYL1, HOOK3, CNTD1, WRAP53, IVD,
PGAM2, SAMM50, ELL, TPGS1, G6PC3, TMEM14C, PREPL, AK1, NCKIPSD, LAGE3, CHP1, TCF25, GIN1, WDFY3, GLYCTK, ZEB1, YY1, ZNF462, NRCAM, TULP4, TXNL4A, GPCPD1, CHCHD3, CMAHP, NSMF,
PCDH19, CDK2AP2, KMT2A, CD2BP2, MCHR1, RAC1, ZBTB4, SLC35A2, CCNE1, PTGES2, PAM, DIAPH2, NEDD4, SPRYD4, NOL9, ELP3, AMIGO1, PRPF19, RBM39, WNT5A, SCAF4, WSB2, INSM1, VANGL2, SRRM1,
GCC2, PKM, ZNF600, ANK3, CA7, SYT1, CADM3, VPS11, SF3B1, OTULIN, MADD, ZCCHC17, HABP4, APH1A, GGNBP2, PEX1, SHMT1, RALY, CDH8, THBS1, PJA1, PEX11B, CPLX1, KATNBL1, STON1-GTF2A1L,
POLR3D, MYDGF, RPRML, ADGRL2, FLRT3, ZNF575, ZNF706, PABPN1, ATRIP, TBL1X, RPS16, ZNF664, PPFIBP1, RNF187, HMGB3, KLHL21, EPB41L1, FGD4, EIF4G1, BPTF, PET100, UBR1, MIER2, PIPOX, NLGN1,
DTNA, RALGAPA1, KLF7, PELI1, ZNF90, B3GALT1, PLK2, PHAX, LIPA, DCXR, CTNNB1, SNAP23, ATRX, GORASP2, MATK, SNX13, RTF2, RAD9A, HECTD1, HNRNPA2B1, YEATS2, GNAT1, XTBD1, USP22, EIF3B,
CPEB4, NCOA7, RASA1, KCTD13, RRAGD, BRD8, THOC3, CNOT4, ZUP1, ADGRF4, FAM20B, MPL, SIAH1, ZSWIM6, PSMD11, MIB1, ZNF99, FRZB, ZFP64, SCAMP4, ANAPC5, ST3GAL5, PCDH17, NAA16, GTPBP1,
N4BP1, SLF1, KLC1, ZKSCAN3, ZNF334, ENOX1, CLRN3, SHOX2, YIF1A, CLIP1, RNF40, CNTRL, TSPYL6, STK39, ZNF208, SNX6, USP48, SLC35B2, APC, PCSK2, GOLGA1, LEMD1, PLPP2, CFL1, GABRG3,
PODXL2, TMEM14DP, ALCAM, TBL2, TSPAN9, NELL2, CAPN7, VAMP1, ZC3H15, ROCK1, PPP2R1A, HSPA4L, VTI1B, CRB3, HSPA5, PRRC2C, USP8, BZW2, BABAM2, WDR5, AGFG1, COTL1, XPR1, MIDEAS, PTDSS2,
ABCF2-H2BK1, EPDR1, TAOK3, CAPNS2, RBFOX3, RAB7A, PSAP, NGDN, HEY2, CHD6, OGFOD2, SNCB, SPATS1, DRG1, SPTLC2, MATN4, RORB, SYCP3, SMIM10L1, ASCL2, GAS5, YIF1B, FBXO22, TUBB, HDAC11,
UBXN7, SCAND1, SYNCRIP, B4GALT2, ACER2, PTPRF, PDHA1, CALB1, MZT2A, SPEF2, PABIR3, CPE, TRMT1L, ASPNAT, CSNK1D, SULT4A1, ZNF493, KLHDC4, TDG, RAPGEF6, SLCO2A1
